Organism: Homo sapiens
Source: Harmonizome dataset CMAP Signatures of Differentially Expressed Genes for Small Molecules
Set type: small molecule perturbation
Association: gene-small molecule associations by differential expression of gene following small molecule perturbation
Measurement: gene expression by microarray

Increased expression (96):
- H2AX (H2A.X variant histone)
- CTNS (cystinosin, lysosomal cystine transporter)
- LGALS8 (galectin 8)
- NOCT (nocturnin)
- CACFD1 (calcium channel flower domain containing 1)
- FGF4 (fibroblast growth factor 4)
- TFDP2 (transcription factor Dp-2)
- RPL14 (ribosomal protein L14)
- TBXA2R (thromboxane A2 receptor)
- KIR2DS1 (killer cell immunoglobulin like receptor, two Ig domains and short cytoplasmic tail 1)
- SCNN1A (sodium channel epithelial 1 subunit alpha)
- LMNA (lamin A/C)
- COX5B (cytochrome c oxidase subunit 5B)
- SNTA1 (syntrophin alpha 1)
- CLTA (clathrin light chain A)
- TRMT2A (tRNA methyltransferase 2A)
- NCR2 (natural cytotoxicity triggering receptor 2)
- B3GNT3 (UDP-GlcNAc:betaGal beta-1,3-N-acetylglucosaminyltransferase 3)
- FRS3 (fibroblast growth factor receptor substrate 3)
- BLK (BLK proto-oncogene, Src family tyrosine kinase)
- IKZF1 (IKAROS family zinc finger 1)
- ZNF576 (zinc finger protein 576)
- RPL38 (ribosomal protein L38)
- CRYAB (crystallin alpha B)
- AZGP1 (alpha-2-glycoprotein 1, zinc-binding)
- AGRP (agouti related neuropeptide)
- CRMP1 (collapsin response mediator protein 1)
- NOP16 (NOP16 nucleolar protein)
- GPR21 (G protein-coupled receptor 21)
- TGM2 (transglutaminase 2)
- AIMP2 (aminoacyl tRNA synthetase complex interacting multifunctional protein 2)
- ZNF646 (zinc finger protein 646)
- ARVCF (ARVCF delta catenin family member)
- NTRK3 (neurotrophic receptor tyrosine kinase 3)
- GABBR1 (gamma-aminobutyric acid type B receptor subunit 1)
- MCAM (melanoma cell adhesion molecule)
- RMND5B (required for meiotic nuclear division 5 homolog B)
- CD1A (CD1a molecule)
- MT1HL1 (metallothionein 1H like 1)
- CEACAM4 (CEA cell adhesion molecule 4)
- GPSM3 (G protein signaling modulator 3)
- TIMP3 (TIMP metallopeptidase inhibitor 3)
- GCHFR (GTP cyclohydrolase I feedback regulator)
- VIPR2 (vasoactive intestinal peptide receptor 2)
- ETV1 (ETS variant transcription factor 1)
- TFG (trafficking from ER to golgi regulator)
- EEF1D (eukaryotic translation elongation factor 1 delta)
- GYPB (glycophorin B (MNS blood group))
- CHRNA6 (cholinergic receptor nicotinic alpha 6 subunit)
- GPX2 (glutathione peroxidase 2)
- PLA2G6 (phospholipase A2 group VI)
- WAS (WASP actin nucleation promoting factor)
- SORBS3 (sorbin and SH3 domain containing 3)
- EIF5A (eukaryotic translation initiation factor 5A)
- PRODH2 (proline dehydrogenase 2)
- ZKSCAN3 (zinc finger with KRAB and SCAN domains 3)
- RPLP2 (ribosomal protein lateral stalk subunit P2)
- SPEF1 (sperm flagellar and cilia associated 1)
- RPS11 (ribosomal protein S11)
- VWA5A (von Willebrand factor A domain containing 5A)
- PTCRA (pre T cell antigen receptor alpha)
- SLPI (secretory leukocyte peptidase inhibitor)
- PRB1 (proline rich protein BstNI subfamily 1)
- ODAD2 (outer dynein arm docking complex subunit 2)
- ZNF747 (zinc finger protein 747)
- RPL27A (ribosomal protein L27a)
- NKX3-1 (NK3 homeobox 1)
- PLD1 (phospholipase D1)
- TMEM74B (transmembrane protein 74B)
- FMOD (fibromodulin)
- P2RY4 (pyrimidinergic receptor P2Y4)
- H2AC18 (H2A clustered histone 18)
- OVGP1 (oviductal glycoprotein 1)
- RPL10 (ribosomal protein L10)
- ACAD10 (acyl-CoA dehydrogenase family member 10)
- HTR4 (5-hydroxytryptamine receptor 4)
- AQP3 (aquaporin 3 (Gill blood group))
- PALM (paralemmin)
- PGLYRP4 (peptidoglycan recognition protein 4)
- CCNP (cyclin P)
- MRPS12 (mitochondrial ribosomal protein S12)
- PSMB2 (proteasome 20S subunit beta 2)
- SEMA4A (semaphorin 4A)
- CRCP (CGRP receptor component)
- FST (follistatin)
- DDIT3 (DNA damage inducible transcript 3)
- XDH (xanthine dehydrogenase)
- MMP25 (matrix metallopeptidase 25)
- N4BP2L1 (NEDD4 binding protein 2 like 1)
- KCNS1 (potassium voltage-gated channel modifier subfamily S member 1)
- PSG3 (pregnancy specific beta-1-glycoprotein 3)
- MUC5AC (mucin 5AC, oligomeric mucus/gel-forming)
- PIK3CD (phosphatidylinositol-4,5-bisphosphate 3-kinase catalytic subunit delta)
- SOX4 (SRY-box transcription factor 4)
- FOXN3 (forkhead box N3)
- PFDN4 (prefoldin subunit 4)

Decreased expression (100):
ADNP AKTIP ANKRD40 ARGLU1 ARL8B ARMC1 ASB6 ATP6V1H BCCIP BICDL1 BSCL2 C8orf33 CA2 CBX4 CCDC59 CCDC6 CCDC90B CCNL2 CD320 CDC23 CDC50A CDC73 CDT1 CHSY1 CLPB
COG4 COPS5 CPSF7 CTAGE9 CYTH2 DEK ECI1 ENTR1 ERI2 EVPL FADD FKBPL FPGS GALNT7 GBA1LP GOLPH3 GOLT1B GTF3C3 HACD1 INTS9 JOSD1 KPNA4 LGMN LYRM2 MAP7D1
MAPK3 MED17 MOCS3 NACC2 NARF NCAPD3 NCS1 ODC1 PCP4 PFKFB3 PGAP6 PHLDA2 PNMA1 POR PSMC6 QSOX1 RABL6 RBM14 RBM28 RCN2 RCOR1 RIC8B RNF11 RNF138 RRN3
RRP1 SCAF8 SERINC5 SLBP SLC35H1 SLC4A2 SMYD3 SNX17 SNX6 SRSF4 ST3GAL1 TAF11 TAOK1 TGFBRAP1 TM7SF2 TRIM25 TRMT61B UBQLN2 URB2 WDR13 WDR18 WDR46 ZCCHC8 ZNF217 ZNRD2

Gene set: dexverapamil-164
